Gene list: MGS145 Murine quad gamma sarcoglycan def v ctl PMID Unknown
Species: Mus musculus
Database: Enrichr library SysMyo Muscle Gene Sets
Set type: genes differentially expressed in disease samples or models against controls
Resource: http://sys-myo.rhcloud.com/

Up-regulated or higher (50):
- Rbpms (RNA binding protein gene with multiple splicing)
- Calcrl (calcitonin receptor-like)
- Slc22a17 (solute carrier family 22 (organic cation transporter), member 17)
- Antxr2 (anthrax toxin receptor 2)
- Msn (moesin)
- Ptprd (protein tyrosine phosphatase receptor type D)
- Sap30 (Sin3A associated protein 30)
- B3galt2 (UDP-Gal:betaGlcNAc beta 1,3-galactosyltransferase, polypeptide 2)
- Pthlh (parathyroid hormone-like peptide)
- Adipoq (adiponectin, C1Q and collagen domain containing)
- Gas6 (growth arrest specific 6)
- Mdk (midkine)
- Ywhaz (tyrosine 3-monooxygenase/tryptophan 5-monooxygenase activation protein, zeta polypeptide)
- Rab6a (RAB6A, member RAS oncogene family)
- Acot9 (acyl-CoA thioesterase 9)
- Stx2 (syntaxin 2)
- Entpd2 (ectonucleoside triphosphate diphosphohydrolase 2)
- Pfdn2 (prefoldin 2)
- Arpc3 (actin related protein 2/3 complex, subunit 3)
- Slc7a10 (solute carrier family 7 (cationic amino acid transporter, y+ system), member 10)
- Gna12 (guanine nucleotide binding protein, alpha 12)
- Tcf7l1 (transcription factor 7 like 1 (T cell specific, HMG box))
- Xbp1 (X-box binding protein 1)
- Zdhhc20 (zinc finger, DHHC domain containing 20)
- Nppb (natriuretic peptide type B)
- Id3 (inhibitor of DNA binding 3)
- Fpr-rs3 (formyl peptide receptor, related sequence 3)
- Lyz1 (lysozyme 1)
- Ccl8 (C-C motif chemokine ligand 8)
- Lgmn (legumain)
- Raly (hnRNP-associated with lethal yellow)
- Pla2g7 (phospholipase A2, group VII (platelet-activating factor acetylhydrolase, plasma))
- S100a1 (S100 calcium binding protein A1)
- Prdx3 (peroxiredoxin 3)
- MGAGBP4
- Marchf7 (membrane associated ring-CH-type finger 7)
- Ldb2 (LIM domain binding 2)
- Capn6 (calpain 6)
- Ybx1 (Y box protein 1)
- Spata6 (spermatogenesis associated 6)
- Smpdl3a (sphingomyelin phosphodiesterase, acid-like 3A)
- Ctla2a (cytotoxic T lymphocyte-associated protein 2 alpha)
- Cfap20 (cilia and flagella associated protein 20)
- Mgp (matrix Gla protein)
- Evi2a (ecotropic viral integration site 2a)
- Cav2 (caveolin 2)
- Cap1 (cyclase associated actin cytoskeleton regulatory protein 1)
- Eif2s3x (eukaryotic translation initiation factor 2, subunit 3, structural gene X-linked)
- Cdk7 (cyclin dependent kinase 7)
- Tmem176b (transmembrane protein 176B)
